Organism: Homo sapiens
Source: BioGRID ORCS
Library: Avana (CRISPRn, knockout, Cas9)
Format: Pool, negative selection
Genes scored: 17670
Analysis: CERES
Hit criterion: Score.2 (FDR) < 0.05
Study: Meyers RM (2017), PMID 29083409

Hits (1748):
RAN, TBC1D3C, BUB3, AIRIM, MYC, SNRPD1, POLR2L, PSMB3, RPS11, HAUS1, PCNA, SS18L2, RPA2, POLR2I, LSM2, YRDC, PSMB6, YARS2, SNRPF, DDX49, PRPF38B, CDC45, KPNB1, ATP6V1F, CDCA8,
RPL12, LUC7L3, RPL37, SNRNP200, SARS1, EEF2, TXNL4A, PSMD7, NCAPG, POLR1C, DPAGT1, COPB1, RPP21, RPS20, WEE1, TBC1D3H, NUP43, CCT3, DYNLRB1, SRSF7, WDR82, RNGTT, VPS25, CENPW, HAUS5,
WDR43, RRM2, POLR3K, RPL9, THAP1, CDK7, RBM8A, DNAJC17, PSMA6, POLR2J, MMS22L, POP5, GINS2, PSMB4, RPL23, RPL4, SUPT5H, SF3A1, NIP7, PSMA3, PAFAH1B1, RFC2, SNRPD2, KIF11, SOD1,
ATP6V0C, TUBGCP2, PSMA1, RUVBL1, TAF6, XRCC6, RACK1, SNRPA1, MARS2, RFC3, PSMD14, AFG2B, PLK1, SF3B4, RNPC3, SNRPE, FAU, PMPCB, CHMP6, COPS6, PDRG1, RPL11, PFDN2, POLR3H, WDR75,
ESPL1, CDC123, CRCP, SPC24, CDC27, RPS29, CHAF1B, FARSB, PRELID1, RPP40, CLNS1A, RBM22, PRPF8, RPL24, CDC20, CDC5L, PRPF19, MIS18A, RRS1, PPWD1, MED11, SF3B5, SRSF2, ZBTB11, RUVBL2,
GEMIN5, DDB1, CLTC, YARS1, RPS16, RRM1, RPS13, SNRNP25, PRPF31, TAMM41, SBDS, GUK1, SUPT6H, PCBP2, ELP5, POLR3A, DHX37, MASTL, WDR18, SNRPB, KIF18A, ANKLE2, CCNA2, CCT4, HIRA,
AARS1, TSR1, DBR1, FBL, TNPO3, SFPQ, RPL27, PUF60, MTREX, URB1, POLR3B, CIAO1, PCF11, POLR1A, SF3A3, ZNHIT2, NOL10, SCAP, RPLP0, CPSF4, CDC23, ATP1A1, PSMD6, TRMT112, SRP14,
RPA1, CDK1, TOP2A, INTS3, SAP30BP, NEDD1, VHL, MED30, ATP6V1G1, PELP1, UBL5, MRPL57, MAK16, SF1, POLE, PSMG4, NCBP2, EXOSC8, RPAIN, DHX33, PABPN1, H3C15, MRPL33, ETF1, UBE2M,
EIF2S1, PPP1R8, HNRNPM, TRIAP1, DAD1, SUPV3L1, CRKL, HNRNPK, CDC16, MARS1, DTYMK, CTCF, SMN2, SAE1, HYOU1, COPG1, DDX41, ATP6V1B2, OSGEP, DHDDS, ELOB, EIF3CL, PHF5A, DONSON, PCBP1,
U2AF1, TMED7, NSMCE3, RPS8, ATP6V0B, U2AF2, COG3, HSPE1, CNOT3, POLR2B, SNAPC3, LSM8, RSL24D1, POLD3, RPAP1, BUD31, RMP64, CPSF1, KANSL3, POLE2, RPP30, GTF2B, DHX8, DDX56, ATP6V1A,
EIF3E, CRNKL1, TBCB, TUBB, RPLP2, RAD9A, BIRC5, RPS9, ADSL, SF3A2, ANAPC11, WDR77, SMU1, RPL5, EIF3G, TRAPPC1, EIF5, GINS1, EIF3A, UTP4, RPL18, CDC7, MRPL21, ARMC7, MRPS11,
NUP205, EIF2B3, RPL31, GPN1, TIMM10, LONP1, PPP2CA, BUB1B, TOMM22, DUT, EXOSC4, NACA, COPE, RPS19, PSMA5, MRPS23, NOL6, GPN2, ALDOA, GTF3A, SNAPC2, LYRM4, SNAPC5, UTP15, ZPR1,
ZMAT2, HSPA9, DYNC1H1, EIF3I, TTI2, RPS24, GGTLC2, FBXO5, CENATAC, TOMM40, HDAC3, PAXBP1, LRR1, PSMD4, NIFK, MCM5, MTBP, PPA1, RPN1, NUDT4, EIF4A1, MTOR, RBM39, PDCD11, CHERP,
PSMB2, CACTIN, VMA22, XAB2, WDR7, RPS25, PMF1, CSNK2B, NAPA, GSPT1, EIF3M, MAD2L2, TONSL, POLR2A, PSMB5, POLR2C, PPA2, CIAO3, NELFB, DHX15, DHPS, NAA50, SRBD1, SNW1, TIMELESS,
PMPCA, MRPL4, RPL17, SAP18, ATP2A2, SLU7, WBP11, EIF3B, ALG2, EMC3, ELL, IPO7, UTP20, POLR2D, MFAP1, YKT6, SNRPC, TAF1C, SNRPG, BUD23, XRN2, PSMA7, PNPT1, PSMD1, NOC3L,
SRSF3, RPS15A, SRSF11, CKAP5, RACGAP1, EXOSC6, RPL7A, INTS9, NOL9, CENPK, RPS3, NARS1, RPL36, MAT2A, NOP16, NUP93, RPL32, BRF2, PPP6C, MST1, DTL, H2BC11, SYF2, COPA, PPP1R2,
PRIM1, TRNT1, VCP, RPL3, DNAAF10, CIAO2B, NFYC, ZNF207, KRI1, SRFBP1, XPO1, RFT1, RBM25, INTS11, PRPF38A, KARS1, CFAP298, POLR2K, GGPS1, MRPL53, MCM7, RPL19, SSU72, ORC6, GTF2A2,
THOC3, RPL27A, POLR1E, TPX2, IMP3, SEC61A1, SBNO1, RPS6, CDK6, PSMC5, LETM1, TUBGCP5, TTC27, BYSL, QARS1, SF3B3, URI1, SNRNP27, PELO, CHMP2A, EXOSC10, PLA2G10, INTS4, ZNG1B, NUS1,
RBM48, RRP15, ST20-MTHFS, RNMT, CDT1, ACTR2, LTO1, COPS5, RPL35, KCMF1, IK, RABGGTB, RPS12, PWP2, NOP10, INTS1, MDN1, PAK1IP1, UTP3, UBE2N, IPO9, KTI12, TCP1, NLE1, NVL,
PTPA, ROMO1, ILF3, TARDBP, PSMD13, ZNF574, TLN1, ARIH1, CYC1, LSM7, CCND1, EIF4A3, RPS3A, RPL8, RPL13, XPO5, CAPZB, VPS41, ELP3, SASS6, PSMG1, SF3B1, TKT, CHMP5, SDE2,
NOP58, COPB2, SMC2, GPN3, TARS1, GTF2E1, RPN2, CHAF1A, NFS1, CCNL1, MVK, RPS17, ATP5ME, TPR, ELP1, EEF1A1, RPS28, SETDB1, NOC4L, CNIH4, DCTN6, CDAN1, RPL14, MIS18BP1, HNRNPC,
ZFC3H1, GTF2F2, UBTF, RBM28, SENP6, THOC1, PRKRA, SPOUT1, ISCU, NELFA, WNK1, HSPD1, NOP9, SEC13, PTPN23, FCF1, PPP1R12A, SNRNP70, NXF1, SLC7A6OS, SYS1, RGPD6, DCTN5, METTL1, TRRAP,
NOP14, RPL10A, RPL6, ZMAT5, DDX51, YJU2B, PSMC6, ARCN1, POLR2E, CHD4, EBNA1BP2, RPL23A, UBR4, ECD, FMC1-LUC7L2, UBE2L3, EIF3H, RPS27A, CEP43, TBCA, PHB1, RAD21, CHORDC1, UBA2, PAM16,
NAE1, EIF1AD, MRPL27, PRMT5, SNAPC1, MED8, MOCS3, NAA15, DDX27, NOP56, EP400, RPSA, IMP4, EFTUD2, RNF168, NRDE2, ACTR6, RABGGTA, NUDT21, ECT2, CCNH, MRPL18, DDX55, ARGLU1, HNRNPU,
LSM3, EIF6, EMC7, SMC4, CPSF2, MRPS16, TANGO6, WDR55, ACTR8, MRPL10, TUBGCP6, TEN1, PIK3C3, PDCD2, DDX47, MRPS21, AFG2A, SON, HEATR1, MVD, RPS2, XRCC3, NCAPG2, HSPA5, C1QBP,
SHQ1, MRPL49, ELP6, ANAPC2, AFG3L2, MTPAP, ESF1, GMPS, SSRP1, CSTF3, PPP1R15B, BCLAF1, NOP2, MRPS34, YJU2, RBM17, NUP88, RPA3, RPS14, AURKB, UFD1, TXN, FAM86B1, MRPL17, NDUFAB1,
RIOK1, AP2S1, SEM1, BMS1, PPP2R1A, PGS1, RAD51D, SRP19, SCD, CHEK1, COX7C, NUTF2, MED17, BDP1, WDR74, TRAPPC4, IPO5, RBM42, SREBF1, RBBP8, EIF3D, RPL15, CENPA, TRAPPC8, NRF1,
FDXR, POLR2F, PTDSS1, DNM1L, TAF5, USP5, PSMA2, DNAJC9, MICOS10, ERH, RPF1, PGD, GNB1L, PI4KA, DDX42, RPS5, SMC3, H3C13, FEN1, ATP6V1E1, POLR1H, KRTAP5-7, SMG6, USP36, ABCF1,
GTPBP4, CDC6, BOP1, NEDD8, SART1, RPP14, COPS3, TFAM, HYPK, DDX24, SMG5, TERF1, CMTR1, NUDC, PDAP1, PRC1, TSG101, MYH9, IFITM3, PCID2, TINF2, DYNC1I2, ANKRD20A2P, METTL16, ARL2,
ZNF830, TIMM13, PSMC3, UFM1, RAB6A, TTC1, HSD17B12, KIF23, KLC2, SLC39A7, NDC80, NMT1, POLR1F, PSMD3, UPF1, PPP1R10, NOM1, FNTB, SPC25, ATP5F1C, MLST8, TBCC, CCT2, PSMA4, BCAR1,
DDX10, MRPL12, WDR3, NAPG, NDUFB6, CCDC86, ABHD11, SMG1, STAMBP, IARS2, NRBP1, NHP2, SNIP1, SNU13, RTCB, GRPEL1, BRD4, RCL1, FOXD4, SNRPD3, MRPS5, DDX11, CCDC59, TOP3A, BUD13,
KATNB1, NOTCH2NLA, RCC1, GNL2, VMA12, IARS1, BRIX1, RRP12, MRTO4, ACTB, PRPF3, ACTL6A, MYBBP1A, NDUFS5, THOC7, SRP72, NOL7, ALG11, DPH3, CPSF6, BANP, ARF1, TUT1, RPE, POLR2H,
MRPS27, TUBGCP4, CMPK1, RNF4, METTL14, TERF2, HAUS4, NCBP1, TACC3, CHMP7, MRPL14, UBE2D3, TMA16, OIP5, NUP62, GARS1, PGAM1, MRGBP, SLC7A5, VARS2, DHFR, TARS2, RPL7, RPL26, POLR2G,
PKMYT1, COASY, SDHD, PAF1, CUL1, TSLIG3B, UBR5, POLD1, RIC1, CARS1, LAMTOR4, UQCRFS1, MRPS6, RRP7A, TFRC, PTPMT1, NSF, DERL2, CINP, DNM2, PPP4C, SRP54, AK6, RARS2, SPCS2,
DMAP1, RIOK2, USP7, TGS1, EMC1, SRSF10, CWC22, MRPS31, NUP54, DARS1, ACTR1A, ELAC2, SNAP23, MRPL16, SMARCB1, CDIPT, CENPN, COA7, PCED1B, GPS1, SLC2A1, TRAIP, LINC03124, RNPS1, PSMG3,
CCND2, CHCHD4, RBAK-RBAKDN, RPL37A, NOB1, NAT10, PRPF40A, ANAPC4, AHCY, EPOP, PRMT1, RBMXL1, POLR3F, KANSL2, OR4F4, ALG1, PLK4, SMIM7, NOP53, CLP1, RAD17, UBAP1, PPP1R11, RPS18, PFN1,
CNOT1, TCERG1, MRPL41, PKM, RPUSD3, ATP5F1B, SYMPK, EXOSC2, SGO1, AQP7, VPS37C, METTL3, PFDN6, PSMD12, HARS1, RPLP1, PYROXD1, ZNF468, KIN, ILF2, TMED2, GMPPB, EEF1B2, YPEL5, BCAS2,
RRN3, NOLC1, BRF1, TAF7, RNASEH2C, SF3B2, UBA5, COPS4, SETD1A, AKIRIN2, TAF8, HINFP, COPS8, C19orf53, VPS13D, DBF4, CAP1, CNOT9, NPIPA1, PET117, CUL2, INTS5, MAU2, WDR46, BARD1,
SMNDC1, NBAS, CDC37, GEMIN4, SDHB, TICAM2, NDUFAF8, BORA, MRPL15, WDR54, PPP1CA, MRPL35, MMS19, FXN, TTI1, LRPPRC, TRAPPC11, RPAP3, COX15, COPZ1, PWP1, TICRR, UTP11, RSL1D1, TSPYL5,
PRKRIP1, RHOQ, NUP85, TIMM23, PPP4R2, SDHA, CDC42, DR1, MCM2, NDUFB4, TM7SF2, ZNHIT3, NUP133, TOMM20, NHLRC2, SNRNP48, 729574, SEPHS2, CDC40, TIMM44, HARS2, CARS2, PARS2, ZNG1C, PPIE,
ALG1L1P, MPHOSPH10, BOLA2, YEATS4, NCAPD3, CPSF3, WDR5, EIF2B2, HNRNPH1, PTK2, ALG14, INCENP, MRPS35, HAUS6, SCFD1, TMEM258, CCNB1, RPS15, PSMG2, GEMIN6, SEH1L, DPY19L2, VIRMA, GET3, HAUS3,
NUF2, IMPDH2, RAE1, MRPL34, HEMK2, EIF2B4, TUBG1, PRPF6, OSTC, GINS4, CHCHD1, ERBB2, VARS1, EEF2KMT, TRAPPC3, PYM1, PPP1R7, MED29, HAMP, KIF2C, ZBTB17, NDC1, TOPBP1, GSTT2B, XRCC2,
MRPL39, WARS1, TXNRD1, RPS23, PES1, WWTR1, NMD3, GIGYF1, AURKA, LIN54, KRTAP4-2, EIF4E, CHMP4B, PSMB1, DOLK, NCKAP1, COX17, GRWD1, TAF10, CEP131, RPL34, JAZF1, SUGP1, ZNF407, NDOR1,
GBF1, KRR1, MRPS7, MRPS10, EXOSC5, NUBP1, MCM4, AGAP6, CWF19L2, MED4, WDR1, ERCC2, GLE1, AQR, DDX23, GTF3C6, NSA2, RBM19, RBBP4, BRCA2, LSM4, FAF2, PABPC1, NDUFA11, REXO2,
POLD2, DNAJC11, FANCF, GTF2A1, UROD, NUP107, TSEN54, STX18, ARHGEF7, NOL8, SRSF1, COX5B, SNRNP40, SPTLC1, UBC, TAF6L, EFL1, FDPS, MED18, PPIA, GCN1, GPATCH1, SYNPO2L, ADAT2, SURF6,
LSG1, DDX46, POLR1B, GPR137C, ESS2, PFDN1, MED6, CTNNBL1, ALG12, CYCS, EEF1G, HMGCR, CIAPIN1, NSMCE1, JMJD6, MRPS14, CXXC1, PMVK, INTS7, NDUFS2, ATP5MG, DDX54, TAF1D, NR2C2AP, AARS2,
EXOSC3, TPT1, DDX20, NFYB, PNKP, TIPIN, ATP6V0E1, TUBB8, SPCS3, HOXC10, COX6C, GRB2, RAB10, RPS19BP1, PLRG1, EPRS1, CTDP1, RBM14, GINS3, CDK11A, RAD51, HSPA14, LST1, KCNK4, UPF2,
USP10, SACM1L, LCE1C, GRSF1, SNRNP35, COPS2, TRPM7, RPUSD4, CCAR1, PIGH, SRRM1, ISCA2, HJURP, COX11, PPAN, PTBP1, ISY1, RASD2, TCOF1, EIF5A, PEX11B, PROCA1, PRELID3B, UBQLN4, RPL18A,
CEBPZ, U2SURP, STRAP, SEC63, PPAT, DDX1, MTRNR2L8, VMP1, RAB11A, PHAX, CDK9, POLR3E, SNUPN, MRPS18B, TIMM17A, BCL2L1, SLC3A2, MRPL43, CDCA5, KIF22, LENG8, NUP160, TBL3, METTL17, SUMO2,
NCAPD2, GAPDH, MNAT1, WDR73, FAM25G, SART3, UQCC2, GAR1, MZT1, MYO18A, MED26, EIF3L, CLASRP, PPIL2, IPO11, NDUFB8, UQCRH, TSEN2, FASTKD5, EIF2B1, RBBP5, PPIL1, MED1, WDR88, MSTO1,
ZBTB35, H2AC20, NPAT, EARS2, MRPS26, MRPL45, ARF4, GTF2H4, NBPF3, NDE1, UQCRC1, ZNF593, PRORP, CCT8, BRK1, DHODH, STX5, ABCE1, NBPF15, EXOC7, INTS6, DIS3, GLMN, TUBGCP3, POTEG,
SNF8, ATF4, STN1, SEPSECS, HNRNPUL2, NKAPD1, NUCLEOLIN, NDUFA6, DNAJC8, FAM133B, ANLN, GATC, SKIC8, NEMF, TRAPPC5, MRPS24, IPO13, VPS28, GOSR2, FNTA, CHMP1A, PEX1, STARD7, ENO1, URM1,
CAMLG, MED22, KRABD5, PC, MRPL32, ING3, MRPL46, PDS5A, RTTN, KAT8, YWHAZ, AURKAIP1, RFC5, ZNF816-ZNF321P, EXOSC1, DENR, MIPEP, AMD1, H4C12, POLA2, POLG2, ANKRD36, NCAPH, ZNF492, CTU2,
EXOSC7, H2BC13, POU5F1B, EIF3F, PPIH, MED9, MCMBP, DDOST, CCDC174, WDR12, GPR61, DDX59, EMC4, OR11H1, PRRC2A, FAM120A2P, SF3B6, RPIA, XRCC1, CMIP, PPIL4, UQCRQ, SGF29, RPL41, REV3L,
NCAPH2, CENPT, ANAPC5, ANAPC1, PSPC1, HSPA1A, SFSWAP, ATL2, DPM3, SEZ6, RPL17-C18orf32, STAT5A, P2RX3, SCO1, CEP135, SLC25A10, RPS7, GTF2H1, DDX19A, TFDP1, RCC1L, ATP5F1D, CSE1L, GOLGA8K, PDPK1,
GTF2E2, TUBA1C, RPRD1B, TSFM, EXOC4, LRRC37B, COG6, INS, RPL7L1, FOXL2, POP1, RPS27, SUPT16H, PREB, COQ4, PSMD2, ZNF511, TPI1, TRIT1, PRPF4, MRPL38, DPPA5, MRPL55, RTRAF, ATRIP,
UNC45A, DIMT1, FARSA, EAF1, CDX2, GOLGA6L1, CCT5, UBA3, TGIF2-RAB5IF, PSMC1, P3H4, MEAF6, PSMC2, TFIP11, ADNP, ANAPC13, SMC5, NOC2L, INO80B, COQ7, EWSR1, MOG, NPLOC4, MEPCE, LAMTOR2,
YY1, OLFML3, PSMC4, TIPRL, FERMT2, DARS2, RPF2, PDE1C, PTCD1, PSMB7, STIL, TSEN34, ZNF559, CYB5B, HNRNPL, CS, DDX6, DCLRE1B, MRPL54, HLA-C, OR1D2, NSMCE2, PYURF, AAMP, GSDMA,
USP17L5, FIBP, TFAP4, RMI1, MRPL23, ATP5F1E, CPAMD8, HECTD1, ZFP69B, TADA3, GFER, H2AZ1, CTPS1, ATMIN, DDRGK1, RPAP2, RANBP2, KNTC1, GNL3, THOC5, CRIPTO, MRE11, TTC4, HAUS8, LARS2,
ILK, SNRPB2, CTR9, CENPC, SEC62, RNF20, GPRIN2, CCDC12, CTNND1, EAPP, DCTN3, MRPS12, KRTAP4-7, ASF1B, PHB2, ANKRD18A, NUP155, FIP1L1, CDC73, GTF2H3, SETD2, RBM15, SIN3A, GSTM3, ZNF133,
ZNF253, MAGOH, NPC1L1, METAP2, SMARCA4, DUSP11, PTAR1, RPL38, TELO2, BIRC6, WDR83, LRRC37A3, DHX36, H2AX, NAA35, POC1A, H2BC6, CFL1, PPP2R3C, DDX5, QRICH1, HMGN2, EDC4, SLC39A5, ALYREF,
DRG1, CENPE, XTBD1, PHF12, STON1-GTF2A1L, NDUFAF7, TESK1, CSDE1, REEP1, HMGA1, RNF14, PPME1, ZC3HC1, WDR24, TMED9, OPN4, VPS51, UBE2I, CEP85, BRCA1, TBCD, TBCE, MED7, SRP9, HMGB1,
NDUFAF3, TIMM22, GRHL2, TSC22D2, RTF1, PTCD3, RAD51C, CRLS1, TP53BP1, THAP11, SSBP1, DDX21, TNS3, ATP5MF, DDX18, FECH, RPL28, CSKMT, ACACA, PGPEP1, PDCD5, SUDS3, ARID2, CEACAM16, ZC3H18,
MKRN1, NASP, EXT1, NDUFA2, EXOSC9, SGPP1, ZNF254, FOXK1, MRPL2, DPF2, WDR25, SUPT4H1, CEP192, PHKG1, PSMD11, GJA3, MPHOSPH8, HSF1, TAF1B, WDR4, ZFP57, RPL29, TMSB10, ARL4D, RANGAP1,
OST4, FARS2, COQ5, RRAGA, ZNF676, LRCH4, MCM3AP, OLIG1, ZMYND8, BUB1, USP8, CXCL12, CCT7, NAGLU, RTN4RL2, KCND3, SLBP, EPC2, MBTPS1, CFLAR, POP7, PRX, SRF, TULP2, PSMD8,
PCIF1, H2BC4, THG1L, RHOF, MRPS30, RABIF, WTAP, USPL1, CELA1, RPL36AL, VPS37A, CHKA, JUNB, MRPL20, PPARGC1B, NUP98, NDUFA8, VEZT, CGB5, BANF1, ARMC6, ZWINT, HSD11B1L, SRRT, TBP,
GET1, COA6, DOHH, GGT1, MCM6, ICE2, CHCHD2, LOC7795, NDUFA5, SRCAP, SDF2L1, EEFSEC, NDUFB10, SRP68, GPI, ARPC3, SKP2, NFRKB, YBX1, CNP, MAP3K11, SLC25A1, TMX2, HM13, NUP153,
TEAD3, TBC1D3B, KLHL11, CDK2, SDHAF1, GTF3C2, ATP5PB, OGFR, BAP1, CNN2, CLK2, RBM34, TPRKB, PABIR1, ZC3H8, NPM3, KDM2A, MED28, NUP35, H2AC12, CERCAM, ATP5MC1, DICER1, ERVW-1, SARS2,
SMARCE1, CSTF1, TUBE1, SEC16A, ZCCHC9, LAMTOR3, SYT15, OVGP1, MIEN1, DNM1, MRPL13, UTP18, POLR3D, TRIM49C, CCP110, ASB6, OR4K1, ELOA3BP, GALP, EPN3, ERCC4, AGAP5, ZNF174, LSM6, GGNBP2,
LRWD1, COG4, MFN2, INTS14, SLC25A3, COX10, CFD, AHCTF1, FAM86C1P, UMPS, EIF1, SOD2, MTRF1L, USF2, SIGLEC14, MINDY2, KCNC1, ZPBP2, SOCS3, PDCD6, KRT17, DRAP1, TMED5

Screen: Cell-essential genes in TE-5
To identify gene hits at an FDR < 0.05, ORCS estimated FDRs for the CERES Avana dataset using customized gold-standard positive and negative sets of genes. The custom positive set included genes essential in at least 90% of cell lines in both the CERES Avana dataset (PMID:29083409) and the 10 lines included in Bertomeu et al. (PMID:29038160). The custom negative set included genes essential in zero cell lines from one of the two datasets and in <=10% of the other dataset.
Cells: TE-5 (Esophageal Squamous Cell Carcinoma Cell Line)
Setup: Timecourse, 21 Days
Phenotype: cell proliferation
